BRD-K94012289_OSI-027_MCF10A_3_h_0.12_um
Homo sapiens, Harmonizome dataset LINCS L1000 CMAP Signatures of Differentially Expressed Genes for Small Molecules

Set type: small molecule perturbation
Association: gene-small molecule associations by differential expression of gene following small molecule perturbation
Measurement: gene expression by L1000 assay

Increased expression (55):
SPOCK1, SOX4, ETV1, PLXNB2, TNIP1, CXADR, ETS1, CLU, SLC25A6, F2RL1, ACKR1, PSAP, SRPX, PLPP2, MGLL, CERS6, PFKL, AUTS2, ALCAM, LAMB3, SOX9, OLFM1, AP1S2, EGFR, MET,
TSC22D3, AHNAK2, BCL11A, EFEMP1, COL4A6, GPM6B, HMGA1, CD44, CD36, NAV2, AZGP1, TFAP2A, CYTH1, NUMA1, GULP1, SLC38A1, NFIB, DHRS3, INPP4B, CHIC2, PNMA2, DPYSL2, CREB1, HBP1, SKAP2,
SFRP1, CD59, CCNG2, IGFBP6, CBLB

Decreased expression (45):
- NAT1 (N-acetyltransferase 1)
- RAP2C (RAP2C, member of RAS oncogene family)
- TNNC1 (troponin C1, slow skeletal and cardiac type)
- AKR1C3 (aldo-keto reductase family 1 member C3)
- COG2 (component of oligomeric golgi complex 2)
- MUC4 (mucin 4, cell surface associated)
- S100A8 (S100 calcium binding protein A8)
- LEF1 (lymphoid enhancer binding factor 1)
- CHD7 (chromodomain helicase DNA binding protein 7)
- RGS1 (regulator of G protein signaling 1)
- IGL (immunoglobulin lambda locus)
- MYRF (myelin regulatory factor)
- APOC1 (apolipoprotein C1)
- HSPA1A (heat shock protein family A (Hsp70) member 1A)
- POLE3 (DNA polymerase epsilon 3, accessory subunit)
- APOE (apolipoprotein E)
- SLC27A2 (solute carrier family 27 member 2)
- IGKV1-5 (immunoglobulin kappa variable 1-5)
- HS3ST1 (heparan sulfate-glucosamine 3-sulfotransferase 1)
- SCD (stearoyl-CoA desaturase)
- ESR1 (estrogen receptor 1)
- SCML1 (Scm polycomb group protein like 1)
- XBP1 (X-box binding protein 1)
- RGCC (regulator of cell cycle)
- RRS1 (regulator of ribosome synthesis 1)
- ADO (2-aminoethanethiol dioxygenase)
- MMP9 (matrix metallopeptidase 9)
- CCL4 (C-C motif chemokine ligand 4)
- 1060P11.3
- SKP2 (S-phase kinase associated protein 2)
- S100A10 (S100 calcium binding protein A10)
- IL1RN (interleukin 1 receptor antagonist)
- SPAG4 (sperm associated antigen 4)
- NEB (nebulin)
- CDC25A (cell division cycle 25A)
- PRPF4 (pre-mRNA splicing tri-snRNP complex factor PRPF4)
- WT1 (WT1 transcription factor)
- EGR2 (early growth response 2)
- LAPTM4B (lysosomal protein transmembrane 4 beta)
- MCAM (melanoma cell adhesion molecule)
- RGS2 (regulator of G protein signaling 2)
- CYP1B1 (cytochrome P450 family 1 subfamily B member 1)
- MXRA7 (matrix remodeling associated 7)
- JMJD6 (jumonji domain containing 6, arginine demethylase and lysine hydroxylase)
- NR2F2 (nuclear receptor subfamily 2 group F member 2)
